Organism: Homo sapiens
Source: ChEA3 benchmark signatures
Content: genes that go up after a single transcription factor is knocked out, knocked down or overexpressed (GEO study)

Genes (379):
ZNF90, CECR2, RPL26, SEMA6A, ERGIC3, RSL1D1, SENP2, CDK2AP1, RPS15A, PLPP3, CEBPZOS, NKTR, ACTB, CYP2S1, KHDC4, RPL11, FTL, TAF1D, AK2, CCND1, MT-ND5, SRSF5, RBMX, MT-ND4, ARHGEF10,
RPS24, AHSA2P, PDIA3, SNRPN, LENG8, XRCC2, CHTOP, SRSF11, CTSC, GABBR1, TRPC4, STOM, SERPINB9, ATF7IP, APELA, ZNF207, OXA1L, PTAR1, RPL9, SRSF1, RBM6, RBBP4, RPL23, DNAJB6, NFAT5,
MAT2A, RPS11, FKBP10, ZNF121, NOP56, BICD1, PLXNB1, LRRK1, HNRNPC, RPL23A, ATXN3, SRSF6, PNN, QSER1, RPL17, USP9X, CASP2, TRIM71, ID1, CIRBP, ZNF331, EIF4A1, STX16, RPL14, EWSR1,
DNMT3B, UBE2G1, TMSB4X, HNRNPA2B1, SNRNP70, EIF2S3, RPL30, STMN1, CUL4A, RPLP0, OAZ2, GTF2I, MAD2L2, RPL18, EEF1B2, ACTC1, EIF4G2, SLC25A29, ACIN1, ADNP, USP28, NEBL, NASP, RPL32, EIF4A2,
WSB1, RPL5, FGFR1, RPS3, RPL22, PHC1, NONO, RPL29, ZNF397, SAMHD1, MRPS25, RABGGTB, HNRNPA3, WASL, PHGDH, ZKSCAN1, RPS25, SOX11, SOD2, RPS20, SALL4, PNISR, PTMA, RNASE1, SMAD2,
H2AZ2, B3GNT2, HNRNPA1, EZR, CALM2, NPIPB5, ZMYM2, CFLAR, RPAP2, RPS23, IPO9, EEF1A1, SSRP1, RBBP7, MT-CO2, AFDN, RPS17, OTX2, PKDCC, AASS, OCIAD1, LUC7L, SALL1, MIA3, PCBP2,
AP1S2, RPL34, EIF3L, EIF4B, SEPTIN6, CCNB1IP1, MAGED4, ORC6, SFRP1, BSG, SRSF2, RAD23B, FUS, CYP26A1, SMARCE1, LIN28A, HNRNPH1, RAB3B, FSTL1, GTF2IP4, MTA3, MSANTD3-TMEFF1, HNRNPAB, CCT5, PLP1,
CARHSP1, EIF5, SUMO3, LUC7L2, LRATD2, SUMO2, SUGP2, PSMA2, ATXN2L, POGZ, ITM2B, GULP1, RPS3A, HHLA1, ATP5F1A, RPS13, POLI, RPL37A, IRX2, IARS1, DCAF8, CRABP2, TSPO, RBM5, CHKA,
SLC35E2B, MFHAS1, DYNC1LI2, HDAC1, VDAC2, RPS27A, CCNB1, FNBP4, MSH6, TARDBP, DSTN, TTC17, OGT, ILF3, SNX5, PTCD3, DPPA4, CD24, RPL35A, NCBP2, SLC25A37, CNN2, RPL13A, MDM4, GLUL,
RPL12, MORF4L1, NUCLEOLIN, UQCRH, RPL39, RPL7A, FANCD2, HNRNPH3, ADGRL2, PURB, IST1, HSPA5, UPF3A, SPAG5, ZNF532, CLIC4, FAM20A, MT-ND2, EEF1G, PABPC1L, MARCHF6, CPSF6, RACK1, UBE2G2, SFPQ,
TRIM28, KPNA2, MFGE8, HMGB1, TNPO3, ST6GAL1, MAGED1, METTL9, MT-ND4L, LPCAT1, TIAL1, SESN3, FZD5, DDX3X, RPS10, RSL24D1, TPM1, SRRM1, HNRNPUL1, HNRNPUL2, RPE, RPL27, PPIA, SALL2, GOLGA6L9,
RPL37, RPL8, FERMT2, CNBP, NFATC2IP, PTBP1, ACTG1, SRSF10, TPM4, MT-ND6, RPL3, ZNF638, FZR1, IDO1, CEP43, CPSF2, RPL36AL, GTF2IP1, MORC4, NACA, RPL18A, RPLP2, ZIC3, SMC4, STIP1,
CLDN6, RPL27A, HNRNPD, RPL4, RPL21, FNBP1L, RPL19, SRRM2, NPIPA1, DDX17, RBM25, ANKRD10, RPS29, RPSA, PRPS1, HP1BP3, ATRX, RAI14, TXNDC5, GNAS, ACTN1, RTN3, SET, ID2, HSD17B4,
ZNF589, TARS1, SYNGAP1, VASH2, SLC25A3, DNM1, MED14, JARID2, TRIM24, LOC102724560, RPL9P8, TRAF5, PDPN, NUFIP2, CAPRIN2, EHMT2, SETD5, MT-ND1, DDX39B, NPIPB3, HNRNPU, MT-CYB, CCT6A, EIF3C, NCBP3,
RBPMS, FTH1, PTPN4, NSUN5P1, HELLS, FGFR3, RPS6, KIAA1328, RRM2, SYT6, ZFAND5, OLFML3, INPP5F, RSRP1, SOX2, RPS18, AUTS2, SAFB, RPS8, CCND2, HNRNPK, TMEM97, SMG1, PLAAT3, CCNL2,
ADGRL1, GOLGA8A, EMSY, TCERG1

Experiment: TP53 SIRNA HESC HUMAN GSE76023 RNASEQ UP
